Organism: Homo sapiens
Source: Harmonizome dataset NIBR DRUG-seq U2OS MoA Box Gene Expression Profiles
Set type: drug perturbation
Association: gene-drug perturbation associations by differential expression of gene following drug perturbation
Measurement: gene expression by RNA-seq

Increased expression (68):
- MYL6 (myosin light chain 6)
- RPL28 (ribosomal protein L28)
- RPS15 (ribosomal protein S15)
- RPS5 (ribosomal protein S5)
- SSR4 (signal sequence receptor subunit 4)
- FAU (FAU ubiquitin like and ribosomal protein S30 fusion)
- RPL35 (ribosomal protein L35)
- RPL18A (ribosomal protein L18a)
- PHPT1 (phosphohistidine phosphatase 1)
- TIMP1 (TIMP metallopeptidase inhibitor 1)
- COX7C (cytochrome c oxidase subunit 7C)
- UPP1 (uridine phosphorylase 1)
- MYL2 (myosin light chain 2)
- CDC20 (cell division cycle 20)
- C19orf33 (chromosome 19 open reading frame 33)
- NDUFA11 (NADH:ubiquinone oxidoreductase subunit A11)
- NDUFB7 (NADH:ubiquinone oxidoreductase subunit B7)
- ATP6V0B (ATPase H+ transporting V0 subunit b)
- ECI1 (enoyl-CoA delta isomerase 1)
- C12orf57 (chromosome 12 open reading frame 57)
- NDUFS8 (NADH:ubiquinone oxidoreductase core subunit S8)
- SCAND1 (SCAN domain containing 1)
- COPE (coat protein complex I subunit epsilon)
- HMGA1 (high mobility group AT-hook 1)
- MRPL13 (mitochondrial ribosomal protein L13)
- COX8A (cytochrome c oxidase subunit 8A)
- RPL18 (ribosomal protein L18)
- UBA52 (ubiquitin A-52 residue ribosomal protein fusion product 1)
- MZT2B (mitotic spindle organizing protein 2B)
- TNNI3 (troponin I3, cardiac type)
- RPL15 (ribosomal protein L15)
- ZNRD2 (zinc ribbon domain containing 2)
- KRT18 (keratin 18)
- BLVRB (biliverdin reductase B)
- LGALS1 (galectin 1)
- CCNI (cyclin I)
- POLR2I (RNA polymerase II subunit I)
- BLOC1S1 (biogenesis of lysosomal organelles complex 1 subunit 1)
- NDUFB11 (NADH:ubiquinone oxidoreductase subunit B11)
- GPX4 (glutathione peroxidase 4)
- RPL37 (ribosomal protein L37)
- RPLP2 (ribosomal protein lateral stalk subunit P2)
- RPS3 (ribosomal protein S3)
- SLC3A2 (solute carrier family 3 member 2)
- FTL (ferritin light chain)
- RPL8 (ribosomal protein L8)
- TMEM54 (transmembrane protein 54)
- GSTP1 (glutathione S-transferase pi 1)
- PSMB6 (proteasome 20S subunit beta 6)
- BAX (BCL2 associated X, apoptosis regulator)
- GUK1 (guanylate kinase 1)
- HDAC5 (histone deacetylase 5)
- RPL36 (ribosomal protein L36)
- EIF4EBP1 (eukaryotic translation initiation factor 4E binding protein 1)
- AURKAIP1 (aurora kinase A interacting protein 1)
- CRYAB (crystallin alpha B)
- SNRPB (small nuclear ribonucleoprotein polypeptides B and B1)
- HSD17B10 (hydroxysteroid 17-beta dehydrogenase 10)
- MFSD2B (MFSD2 lysolipid transporter B, sphingolipid)
- BUD31 (BUD31 spliceosome associated protein)
- CST3 (cystatin C)
- RPL37A (ribosomal protein L37a)
- RPS2 (ribosomal protein S2)
- PPP1R14B (protein phosphatase 1 regulatory inhibitor subunit 14B)
- CAVIN1 (caveolae associated protein 1)
- RPLP0 (ribosomal protein lateral stalk subunit P0)
- TRMT112 (tRNA methyltransferase activator subunit 11-2)
- CIAO2B (cytosolic iron-sulfur assembly component 2B)

Decreased expression (30):
SCD, FDFT1, DHCR7, PDP2, ERG28, HMGCS1, MSMO1, IDI1, CD46, MTUS1, PHGDH, DNAJC5, RBM3, PGK1, FADS2, HNRNPA2B1, MUSK, BCCIP, SPARC, ACTG1, UBE4B, PCNT, EIF4G2, ERRFI1, HNRNPF,
AGO3, RSRP1, SIN3B, SERINC1, SLC12A2

Gene set: AA-16-HV95_10uM
Dose=10uM (Novartis)
